Organism: Rattus norvegicus
Source: Enrichr library DrugMatrix
Set type: genes differentially expressed in rat or human cells and tissues after a compound
Resource: https://ntp.niehs.nih.gov/drugmatrix/

Up-regulated or higher (299):
Lrpprc, Atg12, Apoa2, Pts, Usp18, H1f0, Pnp, Manf, Psmc1, Ndufb10, Rpl35a, Cuta, Hadh, Rtl8a, Sult1e1, G6pd, Nudc, Bri3, Itm2c, Macroh2a1, Grk2, Rps17, Eef1g, Mst1, Fabp1,
Abcf1, Dynll1, Cd302, Urah, Cmbl, Scp2, Fabp7, Acaa2, Adh1c, Prdx2, Mast4, Aadat, Rab5if, Slc25a10, Bzw1, Rufy1, Nudt7, Rps10, Guk1, Lamtor1, Mesd, Grpel1, Camk2g, Fbp1, Rpl29,
Acaa1b, Micos10, Eef1b2, Vps29, Lig1, Babam1, Gpm6a, Tmem218, Mgmt, Tmem14c, Etfb, Hadhb, Pdlim1, Rnasek, Ndufa5, Reep6, Ptpn2, Acad8, Atp5mc1, Xylb, Esam, Ddx50, Rps6, Gtf2b, Cisd1,
Azgp1, Cox7a2l, Ypel3, Rab11a, Ang, Fuca1, C1qbp, Acta1, Txndc12, Rheb, C4bpb, Nptn, Tmem50a, Tmem38b, Nr1h4, Acsl3, Psat1, Fam162a, Atp5f1c, Apoa1, Gbe1, Rraga, Gamt, Ca3, Ndufa3,
Fam120a, Pole4, LOC120101643, C1h11orf98, RGD1564906, Acsl4, Tmed9, Hmgn3, Ndufb7, Tceal9, Fh, Pfdn2, Cyp3a18, Timm23, Hspe1, Laptm4b, Eif3h, Dnajc15, Emc3, Zfp36l1, Ephx2, Psmb3, Hsbp1, Acss2, Upb1,
Lrrfip2, Egln1, Hacl1, Tor3a, Cxcl9, Ctsl, Erp29, Xpo1, Mtarc2, Lsm5, Comt, Cyp2e1, Sub1, Bms1, Psma6, Orm1, Spp2, Ufsp2, Odf2, Copz2, Nomo1, Smpd1, Maml3, Esd, Trappc6a,
Pqbp1, C18h18orf32, Uqcrh, Rps3a, Ifrd1, Pcca, Urod, Cope, P4hb, Nedd8, Fmo5, Mrps35, Ttc13, Clk2, Sod1, Mrps25, Zfand6, Retsat, Acta2, Pgap2, Cib1, Mfn2, Rpl32, Rbm8a, Gchfr,
Lrp2, Yars1, Tpt1, Rps20, Bkgd, Ehhadh, Nupr1, Bex3, Plaat3, Tnfrsf9, Acadm, Coa5, Creg1, Cxcl1, Mrfap1, Popdc2, Atp6v1f, Pmvk, Cyp2c11, Adipor2, Echdc1, Aldoc, Gc, Clpx, Lrpap1,
Clns1a, Rab38, Dmac1, Vamp5, Npc2, Uqcrc2, Smim26, Rpl23, Ppa1, Ndufb8, RGD1565157, Pdcd6ip, Polr2g, Alad, Ndufs7, Dcxr, Btg2, Serping1, Enpp3, Stt3b, Anapc11, Auh, Atp5mc3, Cdo1, Tmed7,
Sec11a, Bckdhb, Rps19, Atp5f1a, Atp6v0b, Ola1, Cox5a, Eci3, Mrpl28, Tmem97, Tspan3, Psmg1, Mdh2, Atp6v1a, Stmp1, Cdh17, Stip1, Vkorc1, Ctsd, Rbp1, Pdia3, Atp5pb, Cmc1, Prkd2, Nsa2,
Sar1b, Cyb5a, Cops9, Gstt3, Enpep, Dgat2, Tst, Pdrg1, Cisd3, Glod5, Rps11, Nrbp2, Tmed10, Rpl6, Bola1, Med25, Cp, Ajuba, Rpl21, Mmp14, Sec11c, Cyp1a1, Apoe, Cth, Calm3,
Tgoln2, Decr1, Rack1, Hsd17b6, Cdc50a, Nlgn2, Cyp51, LOC494529, Acox1, Gtf2h5, Smox, Rps5, Sgta, Vps72, Sdhd, Eif2s2, Lamp1, Hspa5, Cr1l, Gsta2, Galnt2, Hdhd5, Pdk4, Rps8

Down-regulated or lower (301):
Ube2g2, Parp2, Cox7b, Hnrnpm, Cycs, Ube2z, Immt, Akt1, Ythdf3, C2, Ldha, Myh9, Pmpca, Adi1, F10, S100a16, Cxcl16, Ppp2cb, Hmga2, Fbl, Hnrnpa1, Scamp2, Rbbp6, Clu, Stx4,
Arl2bp, Rad23b, Cideb, Adm, Dusp3, Tmed2, Ywhah, Mapk6, Azi2, Ptgr1, Pcbp1, Gypc, Psme1, Mal2, Cd1d1, Ubqln1, Rps15, Ube2r2, Nek9, Dctn5, Ak3, Rnf19a, Psma1, Sorbs2, Arf4,
Vps9d1, Ddx54, Rac1, Fez2, Golga7, Psmc4, Hmox1, Cdh1, Dohh, Triobp, Selenbp1, Acads, Pabir1, Adtrp, Rbm3, Taldo1, Psmd5, Cdipt, Ddx1, Mrps7, Ephx1, Dio3, Copb2, Hmgn1, Tagln2,
Npm1, Cyp1a2, Fam111a, RGD1563521, Kmt5a, Canx, Ran, Brms1, Emc10, Stap2, Psmb7, Sdhb, Ugp2, Tmem43, Fat1, Fth1, Pecr, Mrpl9, Clta, Mrps16, Cnp, Eif4a1, Ssr2, Rela, Tmem254,
Banf1, C17h6orf62-ps1, Rpl10, Slc40a1, Armc10, Hsd3b7, Fbxo6, Tars1, Nfe2l2, Ugt2b15, Cnppd1, Rpl10a, Scamp4, Ube2l6, Snw1, Wsb2, Calm2, Rbbp7, Plin3, Fnbp4, Yrdc, Gstm1, Arl6ip5, Ammecr1l, Slc2a2,
Vdac2, Ccn2, Tubb5, Wdr13, Atosb, Itih4, Flna, Tpm4, Pgrmc1, Wbp2, Dars1, Stat3, Dram2, Kcna2, Cyp2c22, Kdelr2, Gdi2, Nup37, Mbd3, Pkdcc, Myadm, Gstp1, Timm13, Dpp4, Tes,
Mterf4, Larp7, Atp6ap2, Selenop, Lcn2, Akr7a3, Psme2, Dusp22, Sertad1, Uxt, Ctbp1, Plpp5, Kdelr1, Gpnmb, Pon1, Anxa5, Hspa8, Mrpl16, Srd5a3, Cfi, Tbca, Tcp1, Nipsnap3a, Ugdh, Ubxn6,
Fetub, Rexo2, Lypla2, Serpina3n, Cnih4, Dnpep, Mif, Psmd2, Pitpnb, Hprt1, Ak2, Trim28, Stradb, Sod2, Ergic1, Vmp1, Acot9, Carhsp1, Tmem176a, Mgat1, Puf60, Psmb10, Mgst1, Tardbp, Serpina3m,
Pccb, Proc, Wdr1, Tsku, Phlda3, Srsf11, Tnfaip1, Gpx2, Dnase2b, Gpat4, Mgat3, Rarres2, Txn1, Cacul1, Prkci, Cnot7, Ninj1, Serpina3c, Prdx1, Dstn, Tmod3, Tpp1, Dnlz, Bag3, Ctdsp1,
Hspb8, Anp32a, Tmem205, Apoa5, Skap2, Dync1li2, Klf6, UGT1A6, Smad5, Abhd2, Palm2akap2, Plpp2, Pfdn1, Nr0b2, Psma4, Ldhal1, Arhgef7, Pgls, Rnh1, Grhpr, Tuba1b, Lurap1l, Pigr, Tgif1, Cops4,
Apoc1, Ube2j2, Nap1l4, Pkp2, Sft2d2, Dsp, Lgals3, Glyatl2, Serpinb9, Actl6a, Ppp2ca, Itih3, Pgk1, Pef1, Plbd2, Cd63, Tubb4b, Gspt1, Ubl3, Tmem222, Alb, Bsg, Sf3b2, Hp, Apcs,
Rbm10, Pdcl3, Cstb, Etf1, Dph3, Ccng1, Nr1h3, Reln, Tnfrsf12a, Ddi2, Alg5, Irf7, Akr1a1, Sephs1, Gfer, Sms, Rhoa, Usp5, Lsr, Slc22a18, Nit1, Tm4sf4, Sox4, Cavin3, A2m,
Trex1

Set: Valproic Acid-3168 uM in DMSO-Rat-Primary rat hepatocytes-0.67d
